Aicda Ko Ipcs Clones GSE129186 1
Mus musculus, Enrichr library RNAseq Automatic GEO Signatures Mouse

Study: GSE129186
Set type: genes differentially expressed between conditions of a GEO RNA-seq study

Up-regulated or higher (250):
Trim52, Cep70, Atg12, Sh2d5, Marf1, Cdkn1b, Micall2, Cetn3, Gpi1, Eif4a2, Clybl, Zfp157, Igfbp2, Adarb2, Kif21b, Itpr1, Stac2, Idi1, Dap3, Kank2, Suz12, Pigyl, Cyp51, Ddx4, Npc1,
Prkra, Gm2897, H2ac25, Ankrd33b, Hprt1, Pde8a, Primpol, Hbp1, Guf1, Eif4a3l1, Ldlr, Lamp2, Cat, Wwp1, Mphosph8, Dhrs7, Cyb5r1, Twsg1, Msmo1, Pip4p1, Suclg2, Ankzf1, Nr6a1, Col20a1, Gm11992,
Mcl1, Tspo2, Unc13a, Slc20a1, Arl5b, Ablim1, Tpd52l1, Slc25a1, Ptch1, Rpe, Zfp652, Gabarapl1, Cyct, Fuca2, AW549877, Apobec3, Gm44958, Trp53inp1, Ero1a, S100a1, Btbd1, Brwd1, Lrrc31, Zfp655, Rnf17,
Bnip3l, Arhgap12, Camk2n1, Fggy, Mansc1, Rpl22, Gm8206, Zc3h6, Elmod2, Csnk1a1, Idh2, Casp3, Necap1, Dazap2, Pfkp, Ccnb2, Zwilch, Insig1, Pip4k2c, Pgm1, Cox6b2, Cdc7, Scaper, Prelid2, Gm7293,
Slc38a4, Dock6, Nampt, Selenbp1, Rsrc1, Mael, Txnip, Kntc1, Pik3ip1, Btg1, Clk1, Serpine1, Lrba, Lipg, Pramel61, Acp5, Spag16, Stard4, Pimreg, Slc2a3, Meioc, Eno2, Dppa5a, Vwf, Hexb,
Capn5, Wipi1, Pi4k2b, Rassf6, Gtf2a1, Pcmtd1, Aicda, Plod2, Tuba3b, Icam1, Zfp773, Tut4, Cd55, Slc35f2, Exosc8, Vegfa, Ptp4a1, Rsrp1, Phyh, Slc5a3, Erlin1, Fam162a, Fbxl2, Alox12b, Fnbp4,
Sbf2, Sycp3, Trim37, Lonrf1, Mcoln1, Usp9x, Ccser2, Gm15989, Eif4a3l2, Strbp, Fkbp3, Dcaf8, Ifi30, Hebp1, Loxl2, Lox, Acsl3, Elf3, Ocln, Cstb, Ezh1, Hmgcr, Ufsp2, Srpk2, Col12a1,
Filip1, Gm9517, Pikfyve, Mdm4, Pdzk1, Tube1, Slc25a36, Ccng2, Ralgps2, Pltp, Neu1, Dennd2c, Ctbs, Smim14, Gadd45b, Gpx4, Crebrf, Cfap96, Chmp2a, Bhlhe40, Ocrl, 1810030O07Rik, Nfatc4, Bub1, Tex15,
Mospd1, Gm3696, Fbxl3, Gm3512, Tef, Mettl28, Blnk, Tmem256, Tmem123, Itga11, Macroh2a1, Sult6b1, Rprd1a, Dll1, Anxa7, CCL21C, Acp6, Osbpl10, Gm3739, Arhgap45, Kdm7a, Phf10, Afdn, Phf13, Gm13394,
Ctsa, Lcorl, Stx12, Tollip, Tfdp2, Pot1a, P4ha1, Idi1-ps1, Cep43, Stag3, Specc1, Cox7a1, Klhl24, Lrrcc1, Sqle, Cdk19, Jade3, Aldh6a1, Kif21a, Slc4a7, Zmym2, Cnih4, Cd9, Slc31a1, Upp1

Down-regulated or lower (250):
Rxra, Ppp1r10, Tpm3-rs7, Zfp975, Gmppb, Grem1, Zfp36l1, Bend3, GM13225, Rex2, Zfp808, Itpripl2, Pafah2, Toe1, Glis2, Zfp936, Tnrc6c, Zmiz1, Reg2, Ina, Asb6, Sh2d4b, Pnp, Ccnd1, Frmd8,
Trp53, Zfp512b, Brd2, Sltm, Dnajb14, Hpdl, Gm8935, Dpp9, RP24-160I20.1, Tigar, Zdbf2, Ripor1, Nptx1, Rbm14, Gm21985, Zfp981, Gm6871, Col27a1, Gm42927, Arid1a, Nefm, Ehd2, Zfp518b, Gm10359, Sfpq,
Ncln, Rtkn, Gm3604, Spry4, Ppm1f, Rinl, Art4, Gpatch4, Gm17067, Basp1, Chordc1, Smyd1, Etv6, Ahsa1, H6pd, Gm15725, Ptpn7, Szrd1, Adprh, Fam222a, Acsbg3, Fgf7, Ybx3, Prl2c2, Zfp977,
Gbx2, Zfp989, L3mbtl2, Zfp57, Slx9, Chpf, Zic3, Slc52a3, Zfp980, Tbc1d25, Zc3h4, Ercc4, Ptn, Tsc22d1, Jrk, Celsr2, Robo4, Wdr45, Sgk1, Pinx1, Zfp668, Pknox2, Fzd5, Slc4a5, Gm12671,
Ppp1r26, Ubiad1, Polr2a, Pkd2, Pnp2, Gja1, Ift70b, Sufu, Frmd4a, Dusp6, Scaf4, Niban2, Tnrc18, Klf9, Ide, Gm20939, Fgf15, Csnk2a1-ps3, Spry2, Id3, Gemin4, Dynlt1-ps1, Prpf31, Ift70a1, Zfp532,
Styxl2, Ndufb11b, Atf5, Zbtb40, Natd1, Nufip2, Naa12, Lmo4, Ccl7, Zfp628, Manba, Arhgdib, 9330159F19Rik, Nckap5l, Wdr6, L1td1, Ipo13, Trim8, Rpp25, Hspa8, Upk1a, Trnp1, Arhgap35, Slc38a2, Slc25a10,
Ngfr, Il1rl1, Nop2, Timp2, Zscan22, Sox1, Map1s, Vegfc, Zfp111, Ccl2, Gm13230, Mucl3, Zfhx2, Armc6, Tut1, Pdzd2, Slc35a4, Ier2, Foxp4, Cnot12, Nfyc, Inhbb, Cntfr, Pop1, Cdh4,
Zfp235, Prr18, Eif6, Klf13, Knop1, Zc3h18, Klhdc4, Cimap2, Mocs1, Foxd3, Dnajb1, Nectin1, Hvcn1, Lonrf2, Fst, Sphk2, Exoc3l, Gm13722, Ticrr, Ints5, Marveld1, Fem1a, Gm6039, Myc, Sesn2,
Gm12070, Zfp704, Enox1, Hspb1, Sall2, Gm4617, Chrna9, Kcnb1, Gm20605, Zfp988, Ctxnd1, Slc5a1, Cd80, Rbm15b, Phlda1, Setd1b, Akr1b1, Ddx39a, Lrrc14, Zfp534, Rhcg, Jagn1, Prr14, Mycn, Pirt,
Rasip1, Gm7816, Col7a1, Urm1, Dbnl, Kifc3, Map1a, Ntn1, Gm44503, Clmp, Smpdl3b, Eps8, Mgp, Slc5a11, Zfta, Dnaja1, Zfp473, Naif1, Mthfr, Zfp986, Keap1, Rbm10, Son, Slc7a7, Zbtb45
